Organism: Homo sapiens
Source: Harmonizome dataset DeepCoverMOA Drug Mechanisms of Action
Set type: drug perturbation
Association: gene-small molecule associations by differential expression of gene following small molecule perturbation
Measurement: protein expression by mass spectrometry

High expression (100):
ZNF449, PREX1, HNRNPU, IER5, LYST, CCDC110, PIP, IRAK2, ZNF385B, CKM, TMEM222, ZDHHC8, RNF146, CERS4, TMPO, TNKS2, TMEM120A, CREG1, RAD51B, MUC16, ROR1, TMEM192, TTYH3, SOX4, PHF1,
SAYSD1, ZFHX4, PLEKHJ1, ANXA6, APOO, FBXO41, ZNF436, TMEM184B, FBXW7, RAB37, NFE2L1, MIIP, TJP1, C6orf141, PRDM16, M6PR, FLNB, ACTN4, UPF3A, IFITM3, ZNF394, HEXD, TSLIG3C, PRICKLE3, ATP8B3,
KLF2, MOSPD3, E2F2, GREB1L, RARA, FAM13A, TMEM59, TUBB4A, TIGD2, KLHL17, OTUD7A, SLC2A3, CEPT1, SMIM12, MDP1, MSANTD3, KIAA0753, PET100, S100A5, BCOR, CRIPT, LTN1, IL6ST, ATP23, HSPA8,
MT-CO2, MGAT1, FRMPD3, INPP5A, RUFY3, DCAF10, KLHL21, BTBD8, DEAF1, PTTG1IP, ZNF33A, CECR2, LRRC7, CDK2AP1, AMOT, SLC11A2, HBA1, PLXNB1, SARDH, WDR53, SP140L, DNAH2, ABHD17B, HPSE, CLDN3

Low expression (100):
SBSN, DNAH12, DST, PRKAA2, PRSS12, DOCK3, NAA38, SHANK2, EYS, ZNF189, MT1X, TGFB1I1, SELENOW, ZNF696, TUB, SELENOK, SELENOH, NAGPA, TNNC2, IL17RB, GTF3C6, MSLN, SAXO6, PTPDC1, GPX4,
ZNF275, ZXDC, CLOCK, ZNF580, CBX7, ZNF280B, PIGW, SLC41A2, AZGP1, KMT2C, RUBCN, PJA1, B2M, ACTBL2, DOP1A, GPATCH2L, ANKRD16, ZSCAN5A, SERF2, IGFN1, ZNF805, ZBTB44, ORC3, VAV1, TTPA,
UPRT, IGF1R, ARHGEF19, DNAH1, TIMM9, TWSG1, RMDN2, JAK3, NOMO1, DCDC1, KCTD17, METAP2, MTFR1L, GPX1, TFPI, CCDC91, MRPL57, TMEM208, KCTD21, GMCL2, COL14A1, N4BP2L2, PACRGL, SELENOS, QTGAL,
ALDH1A3, TMEM179B, SEMA4G, SLC25A52, SNX11, ABCD4, WSB1, USP53, PPP1R2B, ZFP1, ZSCAN25, TFAP4, PCSK9, TMC4, PRF1, JAK2, RNFT2, IKBKG, LMO4, KCTD18, HSPA1L, FSTL1, HOXB4, ONECUT3, CCDC82

Gene set: CHEMBL2431803
Link: https://pubchem.ncbi.nlm.nih.gov/compound/2817491
